Gene set: CRCGN013_HEPG2_24H:E13
Species: Homo sapiens
Database: Harmonizome dataset Carcinogenome Chemical Perturbation Carcinogenicity Signatures
Description: methyl (z)-2-(dimethylamino)-n-((methylcarbamoyl)oxy)-2-oxoethanimidothioate 20.07 um perturbation at 24 h in HEPG2 (Carcinogenome)
Set type: small molecule perturbation
Association: gene-small molecule perturbation associations by differential expression of gene following small molecule perturbation
Measurement: gene expression by L1000 assay

Increased expression (24):
- NUDT9 (nudix hydrolase 9)
- LCN2 (lipocalin 2)
- DCUN1D4 (defective in cullin neddylation 1 domain containing 4)
- EVL (Enah/Vasp-like)
- ABCC5 (ATP binding cassette subfamily C member 5)
- E2F2 (E2F transcription factor 2)
- HERC6 (HECT and RLD domain containing E3 ubiquitin protein ligase family member 6)
- MYLK (myosin light chain kinase)
- CYCS (cytochrome c, somatic)
- CARMIL1 (capping protein regulator and myosin 1 linker 1)
- RRS1 (regulator of ribosome synthesis 1)
- INPP4B (inositol polyphosphate-4-phosphatase type II B)
- DYNLT3 (dynein light chain Tctex-type 3)
- MLLT11 (MLLT11 transcription factor 7 cofactor)
- CHMP6 (charged multivesicular body protein 6)
- SSBP2 (single stranded DNA binding protein 2)
- CHN1 (chimerin 1)
- VAV3 (vav guanine nucleotide exchange factor 3)
- PACSIN3 (protein kinase C and casein kinase substrate in neurons 3)
- KCNK1 (potassium two pore domain channel subfamily K member 1)
- CDPF1 (cysteine rich DPF motif domain containing 1)
- CEBPD (CCAAT enhancer binding protein delta)
- JADE2 (jade family PHD finger 2)
- HSPA1A (heat shock protein family A (Hsp70) member 1A)

Decreased expression (17):
- GOLT1B (golgi transport 1B)
- MAPK13 (mitogen-activated protein kinase 13)
- FIS1 (fission, mitochondrial 1)
- PKIG (cAMP-dependent protein kinase inhibitor gamma)
- SLC7A5 (solute carrier family 7 member 5)
- CCDC86 (coiled-coil domain containing 86)
- IARS2 (isoleucyl-tRNA synthetase 2, mitochondrial)
- ST6GALNAC2 (ST6 N-acetylgalactosaminide alpha-2,6-sialyltransferase 2)
- PCCB (propionyl-CoA carboxylase subunit beta)
- PCK2 (phosphoenolpyruvate carboxykinase 2, mitochondrial)
- CNDP2 (carnosine dipeptidase 2)
- FASTKD5 (FASTK mitochondrial RNA regulator 5)
- OXA1L (OXA1L mitochondrial inner membrane insertase)
- YME1L1 (YME1 like 1 ATPase)
- BLCAP (BLCAP apoptosis inducing factor)
- PPP2R5E (protein phosphatase 2 regulatory subunit B'epsilon)
- KLHL1 (kelch like family member 1)
